# diabetes mellitus type 2 DOID-9352 human GSE12643 sample 766

Organism: Homo sapiens
Source: Enrichr library Disease Perturbations from GEO
Set type: genes differentially expressed in disease samples or models against controls
Resource: http://www.ncbi.nlm.nih.gov/geo/

Up-regulated or higher (254):
ABCE1, ACTA2, ACTN1, ADCY7, ADORA1, AFP, AHSA1, AIMP1, ALDH1A1, ALPL, AMOTL2, AMY2B, ANKRD1, ANXA6, AOPEP, AP2B1, ARF6, ARNT2, ASCC3, ATP10D, ATP1A2, ATP1B1, B4GALT1, BGN, BICD1,
BRINP1, CACNA2D1, CALR, CAP2, CAPZB, CCN1, CCN2, CDC42EP3, CHD9, CHI3L2, CHN1, CLASRP, CLPTM1, CNOT2, COX17, COX7A1, CPA3, CPE, CPNE1, CSDC2, CSNK1E, CTNNB1, CTSH, DAPK3, DCBLD2,
DDIT4, DES, DHCR7, DLC1, DLX2, DLX4, DMD, DOCK9, DSP, EDIL3, EGR2, EGR3, EHD1, EIF4G3, ENC1, ENPP1, ERF, ERH, F13A1, F3, FADS2, FKBP1B, FKBP2, FOSB, FOXC1,
FOXD1, FUS, FZD2, FZD7, GABBR1, GADD45B, GALNT10, GBP1, GLS, GOLGA2, GPC4, GPM6B, GSK3B, GSTT2B, GTF2H4, H4C3, HBEGF, HEPH, HERC2P2, HES1, HIF1A, HLA-DRA, HNRNPH1, HOMER1, HOMER3,
HOXB2, HOXB7, HSPB3, ID1, ID3, IDI1, IGFBP7, IL6, INS-IGF2, ITM2A, KHDRBS3, KLF10, KRT34, LARGE1, LEF1, LIMS1, LOC155060, LSR, LUC7L3, MACIR, MAF, MAP3K14, MAPK8IP3, MAPRE3, MBD4,
MEG3, MEIS1, MFAP3L, MICAL2, MINAR1, MLLT11, MMP11, MPHOSPH10, MRPL19, MSMO1, MSTN, MTRR, MTSS2, MXRA5, MYLK, NBPF9, NCBP2, NID2, NMB, NPIPB3, NREP, NSUN5P2, NUAK1, NUP58, NUTF2,
OFD1, PABPN1, PALM2AKAP2, PDGFA, PDLIM3, PDLIM4, PHC2, PHLDA2, PICALM, PITX2, PLK3, PLXNA3, PNISR, PNN, PNP, POM121, PPP1R12A, PRKAB2, PRKCI, PRMT1, PRPS1, PTGER2, PTK7, PTMS, PXDC1,
RAB5C, RALA, RAMP1, RARRES2, REEP1, RGS4, RHOB, RRAGD, RRBP1, RYR1, SAT1, SC5D, SCAF11, SCG2, SCHIP1, SDC4, SEC24A, SECISBP2L, SEPTIN5, SERPINE1, SGCA, SIK1, SLC16A3, SLC16A7, SLC20A1,
SLC4A7, SLC7A5, SMAD7, SMARCD3, SMURF2, SNAI2, SNRNP27, SPAG9, SPP1, SQLE, SRF, SRSF5, SRSF6, STC1, SUCLA2, SYNJ2, TAGLN, TANK, TCERG1, TGM2, THOC2, THUMPD1, TIPARP, TMEM41B, TNFAIP3,
TNFSF4, TNPO1, TPM1, TPP2, TRAF4, TRAPPC3, TRIM14, TRIO, TSPAN5, TSPYL4, TUBB2A, U2AF1, UAP1, UPP1, USP32P1, VCL, VEGFA, WHAMMP3, WSB1, WSB2, XRCC4, YWHAE, ZBTB20, ZEB2, ZFYVE9,
ZIC1, ZNF354A, ZNF428, ZNF593

Down-regulated or lower (346):
AARS1, ABCA8, ABCC2, ACAN, ACKR3, ACTA1, ACTC1, ACVR1, ADA, ADD3, ADH1A, ADH1B, ADH1C, ADIRF, ADM, ADORA2B, AHNAK2, AKR1C1, AKR1C3, ALCAM, ALDH1A3, ALDH2, ALDH3A2, ALDH3B1, ANGPTL2,
ANPEP, ANXA10, ANXA2, APOC1, APOD, ASF1A, ATF5, ATP5F1A, ATP9A, BCAT1, BMERB1, BST2, BTN3A3, C1R, C1S, CA12, CBR3, CCN3, CCN5, CCNB1, CCNG1, CD9, CDC25B, CDC40, CEBPD,
CENPF, CES1, CFB, CFD, CHI3L1, CLEC3B, CLGN, CLIP1, CLU, CMKLR2, CNPY3, COL15A1, COL9A3, COMP, COQ2, CPQ, CPVL, CREBL2, CRLF1, CRYAB, CRYBG1, CSTA, CTSC, CTSK, CXCL1,
CXCL12, CXCL2, CXCL6, DCLK1, DCTD, DDR2, DDX3Y, DEFA6, DEPP1, DPP4, DPY19L4, ECM1, EIF2S3, EIF5, EML1, ENG, ENO2, ENPP2, EPB41L3, EPHB6, EPHX1, EPS8, F10, F2R, F8A1,
FAM114A1, FAM21D, FBLN1, FBLN2, FBLN5, FCGRT, FGL2, FKBP1A, FKBP9, FLRT2, FMOD, FOLR3, FOXM1, G0S2, GAS1, GBA1, GDE1, GEM, GJA1, GLUL, GNS, GPNMB, GPR176, GPRC5A, GPX3,
GPX7, GSAP, GSDME, HDAC5, HLA-A, HLA-J, HSD11B1, HSPA1A, HTR2B, ICAM1, IDH1, IFI44, IFIT1, IFIT3, IFITM1, IGFBP3, IGFBP6, IL13RA2, IL1R1, ISG20, ITM2B, JAK1, KANK1, KAZALD1, KCNJ8,
KCNK2, KIF11, KLF4, KRT14, KYAT3, LAMA4, LIPA, LITAF, LMO3, LOC730101, LPAR1, LTBP1, MAOA, MAT2A, MATN2, MBNL2, MBTPS1, MCM7, MEST, MFAP4, MFAP5, MID1, MMD, MME, MMP1,
MMP3, MN1, MOXD1, MPPE1, MT1G, MTSS1, MYL11, MYOZ2, NBL1, NDC80, NDN, NDRG1, NFE2L1, NFE2L2, NFIB, NFIL3, NFX1, NFYB, NMNAT2, NOMO2, NPC1, NPR1, NPTX1, NPTX2, NQO1,
OSBPL8, OSMR, OSR2, OTULINL, P2RX4, P4HA2, PAM, PAMR1, PAPSS2, PCK2, PCLAF, PCSK1, PDE1A, PDGFRL, PDS5A, PDZRN3, PEG10, PENK, PFKP, PGM1, PHGDH, PKIG, PLA2G2A, PLD1, PLEKHO2,
PLIN2, PLPP1, PLPP3, PLSCR1, PLXNC1, PMEL, PNRC1, PPARG, PPL, PRCP, PRIM2, PROCR, PRPH2, PRPS2, PRRX1, PRSS3, PRUNE2, PSD3, PSIP1, PSPHP1, PTGES, PTGIS, PTN, PTTG1, QPCT,
RAB27B, RABGAP1, RAMP2, RBP4, RBPJ, RETREG3, REV3L, RHOBTB3, RNASE3, RNASE4, RNF144A, ROR1, RPA1, RPS4Y1, RPS6KA2, RRM1, S100A10, SAMD4A, SARS1, SCRG1, SDC1, SDCBP, SDHA, SELENBP1, SEMA3B,
SERPINE2, SERPING1, SERPINI1, SFRP1, SFRP4, SGCE, SLC1A5, SLC35E2A, SLC39A8, SLC6A15, SLIT2, SLIT3, SMC4, SNED1, SORBS2, SP3, SPAG5, SPOCK1, SRPX, SSBP2, ST8SIA1, STAC, STC2, STMN2, STOM,
SUSD5, SVEP1, SVIL, TBC1D8, TBL1X, TCEA1, TCF21, TEK, TGFBI, TGFBR3, THBD, THBS2, TIMP4, TK1, TM4SF1, TM9SF1, TMBIM6, TMEM106C, TMEM47, TMT1A, TNC, TNFAIP2, TNFAIP6, TNFAIP8, TNNC2,
TNXB, TOP2A, TPBG, TPP1, TRAK2, TRIM2, TSPAN8, TTN, TTTY1, TXN, TXNRD1, TYMS, UBE2C, UBE2E3, VWA5A, WBP1L, ZCCHC24, ZEB1, ZFP36, ZP3, ZWINT

Study: GSE12643
